Organism: Homo sapiens
Source: CM4AI KOLF21J CRISPRi Gene Perturbation Atlas, Harmonizome

Up-regulated genes (248):
INHA, IL26, TEX101, SLC28A3, SLA, CNTN5, ABI3, SLC5A9, LCN8, TBX20, ACTR3C, DGAT2L6, NPIPA8, TTPA, SPDYE9, HLA-DOB, C17orf58, PAX7, TNNI3K, NUTM2F, GOLGA7B, EZR, LOC114841035, RAB3IL1, ALG10B,
SLC5A7, MSI1, SLCO1B1, FKBP6, TAS2R13, ZBTB9, PAX6, PHYHIPL, F10, HGD, SFPQ, GOLGA8Q, KIF1C, AIPL1, SIX2, FCER2, TLE6, UCP1, DIRAS3, ERVFRD-1, GSDMA, SGPP1, GCOM1, SMARCAD1, TXNRD3,
PGAM4, WFDC8, GOLIM4, DCST2, ZNF813, TM4SF1, KRT86, DCLRE1B, SST, C11orf52, KIAA1755, COX7B2, TMPPE, FAM86B2, C9, KMO, GOLGA6A, SYTL3, MGAM, PCDHB13, MAP6, CRYGA, NDP, IL10RA, MYL10,
VSTM2A, CACNA1S, ICAM4, POU4F3, CD34, ANXA13, ALPK1, NOTO, MMP23B, MYORG, CAPN11, TMEM120B, KLHL31, LMNTD2, CHURC1, CCR8, NANOS2, MYL12B, SERPIND1, LANCL3, CATSPERT, GBA3, RBBP8NL, LAMA4, CAMK2A,
CLUL1, EGFLAM, ODC1, RANBP1, SMC3, PRRT1B, ARC, OR3A3, PPP1R14B, IRX1, ARR3, BTBD18, REP15, ADCY7, MYO1E, KCNMB1, DNASE2B, AMER3, SPAG6, FOXG1, ABI3BP, ATG4A, ZKSCAN1, EVI2A, ATP5F1A,
ZNF441, HCRTR2, ITGA11, SLC26A1, HBA1, CDCP2, LRRC10B, CCDC170, TRIM15, ZDHHC4, SLC16A11, OR3A2, P2RY8, OVOL1, ALX1, ADGRF4, CELF6, C1QL3, PABIR1, TEX10, HCRT, SPATS1, CAPN14, DYNC2I1, PLAAT4,
SPMIP9, ADAP1, GPR12, ANLN, BMX, CCNJ, BLID, TXK, SERPINB11, CYP26A1, PGA5, GOLGA8R, BMP2, GLB1L, CLDN10, BNC1, SEPTIN12, PANK4, CENPC, GATA3, DYRK3, LHX8, CLEC4G, MT3, INPP5E,
IHO1, MYOC, CYP3A43, TMEM229B, CA7, C11orf24, LRRC32, ATP5PB, ZNF750, PAPPA, SLC2A5, WNK4, DKK3, PFN4, AGTR1, PVRIG, INO80D, POMP, TMEM37, AGPAT1, ACSBG2, OR2A7, MB, PCDHAC1, LOC124903372,
SPOCD1, TG, ADGRF5, NKPD1, NEK7, THBS2, AKAP5, NEMP1, DUSP10, TCF21, CEP76, CCNA1, OR52N2, DYNLL1, MYH15, CCNB1IP1, KLHL1, C2CD4C, LHFPL4, PDYN, MED29, SRP54, VWC2L, GMNC, LPIN1,
RIIAD1, MRM1, CYP1A1, ARHGEF15, CTSW, THPO, RORB, EBF2, SCRG1, SLC46A3, CAGE1, NPR3, ITGB1BP2, PKM, DAW1, TSPAN1, LOC124902436, ZNF805, CORO6, OSTN, FLNC, TRAIP, GDA

Silenced gene: TES
